Organism: Homo sapiens
Source: Harmonizome dataset CMAP Signatures of Differentially Expressed Genes for Small Molecules
Set type: small molecule perturbation
Association: gene-small molecule associations by differential expression of gene following small molecule perturbation
Measurement: gene expression by microarray

Increased expression (100):
- ADCY6 (adenylate cyclase 6)
- ALDH3B1 (aldehyde dehydrogenase 3 family member B1)
- APH1A (aph-1A gamma-secretase subunit)
- APOM (apolipoprotein M)
- AQP3 (aquaporin 3 (Gill blood group))
- ARFIP1 (ARF interacting protein 1)
- ARHGEF10L (Rho guanine nucleotide exchange factor 10 like)
- ARPP19 (cAMP regulated phosphoprotein 19)
- BAX (BCL2 associated X, apoptosis regulator)
- BIN1 (bridging integrator 1)
- BRWD1 (bromodomain and WD repeat domain containing 1)
- BTBD7 (BTB domain containing 7)
- CASP1 (caspase 1)
- CES3 (carboxylesterase 3)
- CLBA1 (clathrin binding box of aftiphilin containing 1)
- CLN3 (CLN3 lysosomal/endosomal transmembrane protein, battenin)
- CNTLN (centlein)
- COX4I1 (cytochrome c oxidase subunit 4I1)
- CRELD1 (CRELD disulfide isomerase 1)
- CSE1L (chromosome segregation 1 like)
- CSRNP3 (cysteine and serine rich nuclear protein 3)
- CSTF2T (cleavage stimulation factor subunit 2 tau variant)
- DEDD (death effector domain containing)
- DLG5 (discs large MAGUK scaffold protein 5)
- DMPK (DM1 protein kinase)
- EHF (ETS homologous factor)
- EN2 (engrailed homeobox 2)
- EPS15L1 (epidermal growth factor receptor pathway substrate 15 like 1)
- ETS2 (ETS proto-oncogene 2, transcription factor)
- EXOC7 (exocyst complex component 7)
- FBLN1 (fibulin 1)
- FBN1 (fibrillin 1)
- FLJ11292
- FSCN1 (fascin actin-bundling protein 1)
- GOLGA2 (golgin A2)
- GTF2H2B (general transcription factor IIH subunit 2B (pseudogene))
- H3C8 (H3 clustered histone 8)
- HDGFL3 (HDGF like 3)
- HPSE2 (heparanase 2 (inactive))
- HYAL3 (hyaluronidase 3)
- ICAM1 (intercellular adhesion molecule 1)
- IRAK4 (interleukin 1 receptor associated kinase 4)
- KIF13B (kinesin family member 13B)
- KLHL36 (kelch like family member 36)
- KMT2A (lysine methyltransferase 2A)
- LMNA (lamin A/C)
- LMNB1 (lamin B1)
- LOC399491
- LSM4 (LSM4 homolog, U6 small nuclear RNA and mRNA degradation associated)
- LYL1 (LYL1 basic helix-loop-helix family member)
- MAFF (MAF bZIP transcription factor F)
- MARCKS (myristoylated alanine rich protein kinase C substrate)
- MDC1 (mediator of DNA damage checkpoint 1)
- MECR (mitochondrial trans-2-enoyl-CoA reductase)
- MED25 (mediator complex subunit 25)
- MRC2 (mannose receptor C-type 2)
- MYL6 (myosin light chain 6)
- NBL1 (NBL1, DAN family BMP antagonist)
- NDE1 (nudE neurodevelopment protein 1)
- NEK3 (NIMA related kinase 3)
- NIBAN1 (niban apoptosis regulator 1)
- NUDT13 (nudix hydrolase 13)
- OAS1 (2'-5'-oligoadenylate synthetase 1)
- OR7E47P (olfactory receptor family 7 subfamily E member 47 pseudogene)
- OSBPL2 (oxysterol binding protein like 2)
- PARM1 (prostate androgen-regulated mucin-like protein 1)
- PCBP2 (poly(rC) binding protein 2)
- PEX6 (peroxisomal biogenesis factor 6)
- POU2F2 (POU class 2 homeobox 2)
- PPP3R1 (protein phosphatase 3 regulatory subunit B, alpha)
- PPP5C (protein phosphatase 5 catalytic subunit)
- QTGAL (queuosine-tRNA galactosyltransferase)
- RAB3IL1 (RAB3A interacting protein like 1)
- RASA2 (RAS p21 protein activator 2)
- RBKS (ribokinase)
- RGCC (regulator of cell cycle)
- RGS17 (regulator of G protein signaling 17)
- RNF126 (ring finger protein 126)
- RTL8A (retrotransposon Gag like 8A)
- RUFY3 (RUN and FYVE domain containing 3)
- SCARB2 (scavenger receptor class B member 2)
- SIRT3 (sirtuin 3)
- SLC39A7 (solute carrier family 39 member 7)
- SMAD3 (SMAD family member 3)
- SPATS2L (spermatogenesis associated serine rich 2 like)
- STARD3 (StAR related lipid transfer domain containing 3)
- TESK2 (testis associated actin remodelling kinase 2)
- TNFAIP2 (TNF alpha induced protein 2)
- TNFSF15 (TNF superfamily member 15)
- TRADD (TNFRSF1A associated via death domain)
- TRIM14 (tripartite motif containing 14)
- TUBGCP3 (tubulin gamma complex component 3)
- UBE2G2 (ubiquitin conjugating enzyme E2 G2)
- USF2 (upstream transcription factor 2, c-fos interacting)
- WDR47 (WD repeat domain 47)
- XYLT2 (xylosyltransferase 2)
- ZC3H12A (zinc finger CCCH-type containing 12A)
- ZFP36 (ZFP36 zinc finger CCCH-type)
- ZNF254 (zinc finger protein 254)
- ZNF473 (zinc finger protein 473)

Decreased expression (97):
- ABCC4 (ATP binding cassette subfamily C member 4 (PEL blood group))
- ACSL4 (acyl-CoA synthetase long chain family member 4)
- ADGRB2 (adhesion G protein-coupled receptor B2)
- AIDA (axin interactor, dorsalization associated)
- ALDH18A1 (aldehyde dehydrogenase 18 family member A1)
- ALDH2 (aldehyde dehydrogenase 2 family member)
- ALG12 (ALG12 alpha-1,6-mannosyltransferase)
- ARB2A (ARB2 cotranscriptional regulator A)
- ATG4A (autophagy related 4A cysteine peptidase)
- BATF3 (basic leucine zipper ATF-like transcription factor 3)
- BCKDHA (branched chain keto acid dehydrogenase E1 subunit alpha)
- BCKDHB (branched chain keto acid dehydrogenase E1 subunit beta)
- BGLAP (bone gamma-carboxyglutamate protein)
- CA5BP1 (carbonic anhydrase 5B pseudogene 1)
- CAPN1 (calpain 1)
- CBX4 (chromobox 4)
- CCN2 (cellular communication network factor 2)
- CD70 (CD70 molecule)
- CDK18 (cyclin dependent kinase 18)
- CDK9 (cyclin dependent kinase 9)
- CDKN2D (cyclin dependent kinase inhibitor 2D)
- CLDND1 (claudin domain containing 1)
- CNTN1 (contactin 1)
- CTC1 (CST telomere replication complex component 1)
- DARS2 (aspartyl-tRNA synthetase 2, mitochondrial)
- DCAF13 (DDB1 and CUL4 associated factor 13)
- DDX6 (DEAD-box helicase 6)
- DENND2D (DENN domain containing 2D)
- DGCR11 (DiGeorge syndrome critical region gene 11)
- EEF2KMT (eukaryotic elongation factor 2 lysine methyltransferase)
- F3 (coagulation factor III, tissue factor)
- FAT4 (FAT atypical cadherin 4)
- FBXL2 (F-box and leucine rich repeat protein 2)
- FBXL6 (F-box and leucine rich repeat protein 6)
- FGF2 (fibroblast growth factor 2)
- FSD1 (fibronectin type III and SPRY domain containing 1)
- FZD3 (frizzled class receptor 3)
- GLT8D2 (glycosyltransferase 8 domain containing 2)
- GNAZ (G protein subunit alpha z)
- GPS2 (G protein pathway suppressor 2)
- GREB1L (GREB1 like retinoic acid receptor coactivator)
- HOXC5 (homeobox C5)
- HYMAI (hydatidiform mole associated and imprinted)
- IFT70A (intraflagellar transport 70A)
- IL4R (interleukin 4 receptor)
- JADE3 (jade family PHD finger 3)
- KIAA0513 (KIAA0513)
- KRT75 (keratin 75)
- LMCD1 (LIM and cysteine rich domains 1)
- LOC202181
- MCUB (mitochondrial calcium uniporter dominant negative subunit beta)
- ME3 (malic enzyme 3)
- MED22 (mediator complex subunit 22)
- MICALL2 (MICAL like 2)
- MPDU1 (mannose-P-dolichol utilization defect 1)
- NXPE3 (neurexophilin and PC-esterase domain family member 3)
- OPRPN (opiorphin prepropeptide)
- PAIP2B (poly(A) binding protein interacting protein 2B)
- PCYT2 (phosphate cytidylyltransferase 2, ethanolamine)
- PDGFD (platelet derived growth factor D)
- PELI1 (pellino E3 ubiquitin protein ligase 1)
- PFKP (phosphofructokinase, platelet)
- PIAS3 (protein inhibitor of activated STAT 3)
- PIBF1 (progesterone immunomodulatory binding factor 1)
- PLAU (plasminogen activator, urokinase)
- PLEKHF1 (pleckstrin homology and FYVE domain containing 1)
- POLR3E (RNA polymerase III subunit E)
- PRSS16 (serine protease 16)
- RFX7 (regulatory factor X7)
- RHBDF2 (rhomboid 5 homolog 2)
- RNF38 (ring finger protein 38)
- RNPEPL1 (arginyl aminopeptidase like 1)
- RPS4Y1 (ribosomal protein S4 Y-linked 1)
- SCAI (suppressor of cancer cell invasion)
- SNHG20 (small nucleolar RNA host gene 20)
- TBL1XR1 (TBL1X/Y related 1)
- TMEM230 (transmembrane protein 230)
- TRAPPC14 (trafficking protein particle complex subunit 14)
- TRIP10 (thyroid hormone receptor interactor 10)
- TTN (titin)
- TTPAL (alpha tocopherol transfer protein like)
- UBE2NL (ubiquitin conjugating enzyme E2 N like (gene/pseudogene))
- UBXN6 (UBX domain protein 6)
- ULBP2 (UL16 binding protein 2)
- USP19 (ubiquitin specific peptidase 19)
- USP20 (ubiquitin specific peptidase 20)
- USP6 (ubiquitin specific peptidase 6)
- WASF1 (WASP family member 1)
- ZFHX3 (zinc finger homeobox 3)
- ZNF165 (zinc finger protein 165)
- ZNF250 (zinc finger protein 250)
- ZNF446 (zinc finger protein 446)
- ZNF552 (zinc finger protein 552)
- ZNF606 (zinc finger protein 606)
- ZNF639 (zinc finger protein 639)
- ZNF665 (zinc finger protein 665)
- ZNF74 (zinc finger protein 74)

Set: AG-028671-6582
